BRD-K92428232_HY-50877_NPC_24.0_h_10.0_um
Homo sapiens, Harmonizome dataset LINCS L1000 CMAP Signatures of Differentially Expressed Genes for Small Molecules

Set type: small molecule perturbation
Association: gene-small molecule associations by differential expression of gene following small molecule perturbation
Measurement: gene expression by L1000 assay

Increased expression (40):
- SHB (SH2 domain containing adaptor protein B)
- SDC1 (syndecan 1)
- CRYBG1 (crystallin beta-gamma domain containing 1)
- ZNF395 (zinc finger protein 395)
- MAOA (monoamine oxidase A)
- NIBAN1 (niban apoptosis regulator 1)
- PRUNE2 (prune homolog 2 with BCH domain)
- TRIB3 (tribbles pseudokinase 3)
- CSTA (cystatin A)
- COLEC12 (collectin subfamily member 12)
- MYBL1 (MYB proto-oncogene like 1)
- TRD (T cell receptor delta locus)
- ACAT2 (acetyl-CoA acetyltransferase 2)
- EXT1 (exostosin glycosyltransferase 1)
- HOMER3 (homer scaffold protein 3)
- TARP (TCR gamma alternate reading frame protein)
- EGFL6 (EGF like domain multiple 6)
- WNT5A (Wnt family member 5A)
- PRNP (prion protein (Kanno blood group))
- GPNMB (glycoprotein nmb)
- IGLL3P (immunoglobulin lambda like polypeptide 3, pseudogene)
- DENND1B (DENN domain containing 1B)
- TACSTD2 (tumor associated calcium signal transducer 2)
- GUSBP11 (GUSB pseudogene 11)
- FRY (FRY microtubule binding protein)
- RPS4Y1 (ribosomal protein S4 Y-linked 1)
- 1060P11.3
- SPON2 (spondin 2)
- PMM2 (phosphomannomutase 2)
- GABRP (gamma-aminobutyric acid type A receptor subunit pi)
- TCEA2 (transcription elongation factor A2)
- IL1RN (interleukin 1 receptor antagonist)
- BID (BH3 interacting domain death agonist)
- KRT18 (keratin 18)
- HSPA2 (heat shock protein family A (Hsp70) member 2)
- GATA3 (GATA binding protein 3)
- EPAS1 (endothelial PAS domain protein 1)
- CHAC1 (ChaC glutathione specific gamma-glutamylcyclotransferase 1)
- MME (membrane metalloendopeptidase)
- LAMP2 (lysosome associated membrane protein 2)

Decreased expression (43):
ANKRD10, BIN1, BST2, CDH2, CISD1, CSGALNACT1, DKK1, DLD, EGR1, EGR3, EIF5A, GCH1, HAT1, HLA-DMA, HLTF, IL6ST, KLF2, LAPTM4B, LEF1, MAN2B1, MARCKSL1, MMD, NIPSNAP1, NUP62, PAICS,
PLAT, PRDX2, PSMG1, PTP4A1, QDPR, QPCT, RBPMS, RCAN1, RPIA, SLC26A2, STOM, TBC1D4, TCN1, TNC, TNFRSF10B, TSPAN13, TSPAN6, YME1L1
